Organism: Homo sapiens
Source: Harmonizome dataset CM4AI KOLF21J CRISPRi Gene Perturbation Atlas
Set type: gene perturbation
Association: gene-gene perturbation associations by differential expression of gene A following perturbation of gene B
Measurement: gene expression by RNA-seq

Increased expression (238):
P2RY6, MAGEA6, DNASE1L3, PCDHB6, ZNF469, TMEM151A, PCDHGB3, PAX3, LYVE1, TUBB8, PRICKLE4, GNLY, SERPINA11, TAS2R9, COL19A1, PLVAP, ZNF582, TPBGL, CD274, FGF21, ADGRE1, ZNF208, SP7, SFTPD, GSG1,
CHRNA10, NWD2, ERAP2, FGF4, SPDEF, OR5A1, ANXA2R, RBP4, CD3E, EVPL, RNF39, TPPP, OR1L6, RPS6KA1, SLC28A3, MEIKIN, SPINK13, MPG, BMP5, LGALS2, ETV7, PASD1, SLC22A16, LOC124906892, H2BC1,
GBP6, ANO3, TMPRSS6, IFIT1B, BDKRB1, HSPA6, XKR3, XKRX, TMEM275, FAM237B, BBOF1, CATSPERH, CSNK2A2IP, H4C15, FYB2, TMEM270, ODAPH, SPDYE9, MPIG6B, TRARG1, TSPAN1, GPR37L1, IMPG2, CATSPER3, ZSWIM2,
PIK3CG, AGT, MTNR1B, PCDHA7, FOXD1, OR2A5, ACTRT1, NPIPB9, IL6, TFEC, GATA6, SYT15, COX8C, FRK, FGFBP1, BLNK, S100B, SLC45A2, BHLHA9, ZNF99, BOLL, TCEA3, OR56A4, EDN1, GPR12,
HSD17B13, S100A14, PCP2, GOLGA6A, SPINK9, MR1, SHOX2, HSPB9, CEACAM16, TIGD3, CPO, GBA2, OR9Q1, APOH, DUSP26, GP1BA, HKDC1, APOC2, FOXC2, IGLL1, MOBP, EFCC1, KLHL10, POU4F3, LAMB3,
EVI2A, GOLGA8K, PDK4, CTSS, VAV1, RANBP3L, PCDHGA7, ZCCHC12, TEX12, ILDR2, MESP1, ITGB2, TF, NTN5, LRRC24, TBC1D21, APOL4, LRRC38, OR56B1, FOXP3, IFNK, SLCO1C1, CACNA2D4, ANXA1, TRIM50,
ADAM29, AQP10, TGM5, NLRP5, PLGLB1, TMEM215, ANGPTL5, ANGPTL6, GH2, TEX35, ARMH3, MED27, PRCD, PLA2G4B, LCN10, SOX2, FAM107A, SCYL1, MGARP, ITGA4, TMCC1, DPY19L2, ADGRG6, TSC22D4, DMKN,
KIF5A, TBC1D3L, KIFC2, CERS6, PTER, CACNB3, PDE10A, CHRFAM7A, LIN28B, MAP3K1, ZBTB3, EIF3G, TAF11, IFT122, CNGA1, RIN1, ABHD17A, COL17A1, CD5, SMARCA4, CPTP, CDC42SE1, ZNF280B, LAMTOR2, DERL1,
SLC12A5, SMIM47, MSRB3, ATP6V1B2, RPS19BP1, USP14, HSF5, HTR1F, DNAAF19, ADM5, NUTM1, CFAP53, MT2A, PAFAH1B3, MTNR1A, SSH1, STAT5A, LIMD1, PRDM4, SASS6, BATF2, GNPAT, MCMBP, DENND3, S1PR2,
CEBPD, ADSL, ZNF391, TMEM26, RIPOR3, CD83, HOMER2, TRIM39, SPACA9, CLCN4, EFS, CD164, SGSM3

Decreased expression (111):
GPAT3, H3C8, ARRDC3, MIEF2, SPDYE17, TTBK1, TTYH2, AKAP8, C7orf78, GPRASP1, TAFA1, OIT3, EPOP, CPHXL2, SMIM38, WFDC13, SHOX, C17orf78, DNAH1, CXCL13, ADH6, CLDN5, MAP1LC3C, ZC3H11A, C1orf162,
BSND, HES4, PROB1, MTTP, PAX7, CYP3A7, KCNE2, KRT86, DPPA3, GARIN1A, ABCG8, PLCD4, GPR146, BTNL2, CIMAP1D, MAMLD1, SULT2A1, PRSS50, BTNL8, TXLNB, SLC6A13, CSDC2, GCNT2, THEM6, OXSM,
TRIM2, USP45, URGCP, TMED10, PTGR1, PCDHB16, PEA15, PHACTR1, STARD13, MAP3K12, H2BC12, TNNI3K, F13A1, CLEC11A, SPON2, HRC, RBM44, RAB4A, TIA1, LRATD1, LSM12, XRCC1, NAALAD2, ZEB1, SLC35F1,
ZNF564, NEK1, GRPR, MROH7, PLPP5, PCDH15, PLA2G6, TRAK2, EPHA3, VPS36, ZSCAN16, CDC25C, SNX12, RBM33, APOBEC2, KCNJ2, HTRA3, TRIB1, RBM12, CDC73, HMGN5, SENP1, MUTYH, SLC38A9, IDE,
SNX30, CHD3, XPO1, ANO8, TMEM43, ANKRD61, PROM2, RSPO2, LGALS7B, NPIPA2, TNS1-AS1

Set: HDAC6
histone deacetylase 6. Histones play a critical role in transcriptional regulation, cell cycle progression, and developmental events. Histone acetylation/deacetylation alters chromosome structure and affects transcription factor access to DNA. The protein encoded by this gene belongs to class II of the histone deacetylase/acuc/apha family. It contains an internal duplication of two catalytic domains which appear to function independently of each other. This protein possesses histone deacetylase activity and represses transcription. [provided by RefSeq, Jul 2008] (NCBI Entrez Gene Database, 10013)
